Organism: Rattus norvegicus
Source: Enrichr library DrugMatrix
Set type: genes differentially expressed in rat or human cells and tissues after a compound
Resource: https://ntp.niehs.nih.gov/drugmatrix/

Up-regulated or higher (312):
Gpx3, Prodh1, Acadm, Cidea, Zfp36l2, Crat, Etfb, Dmac1, Fabp4, Uqcrh, Ccn2, Ndufa3, Gipc2, Cox7a2l, Ppp1r3c, Dcn, Slc25a30, Cr1l, Akt2, Cs, Ybx1, Rps3a, Ltap1, Clpp, Tpd52l1,
Fmc1, Tmem184b, Pln, Col4a1, Sdhd, Lrpprc, Hipk1, Slc12a7, Rpl23, Abca8a, Pdlim3, Ugp2, Nek7, Ackr3, Plaat3, Ndufb7, Clpx, Luc7l2, Chrac1, Napg, Mtarc2, Cct2, Klf9, Slc6a8, Glul,
Cox6a2, Rd3l, Tsc22d3, Mims1, Nudt4, Txndc15, Cd63, Rtn1, Cep85, Tln1, Pde4dip, Decr1, Ppfibp1, Kdelr2, Pdk4, Araf, RGD1561181, Junb, Fos, Tmem252, Pkp2, Tnnt2, Cebpd, Ppp1cc, Klf4,
Dhrs7c, Gabarap, Ppp1cb, Tpm1, Trak2, Dusp11, Cyp4b1, Dennd5a, Hspb7, Gripap1, Timm17a, Psmb7, Herpud1, Atp5mf, Tob2, Phospho1, Ndufa10l1, Bri3, Tle5, Atp5mc2, Fam107a, Adamts1, Anxa5, Ifrd1, Fbxw5,
Abra, Hspb8, Retreg1, Sltm, Tnni3, Ndufs6, Cdip1, Hsd17b10, Dsp, Idh3a, Chchd3, Sesn1, Dstn, Bag1, Ramp2, Prdx2, Slc35f5, Slc38a2, Pdk1, Mfn1, Suclg1, Park7, C1h19orf81, Npm1, Macrod1,
Timm13, Auh, Psmd6, Pdk2, Map1a, Cox8b, Sult1a1, Tpt1, Rbm39, Tmem256, Prdx1, Slc25a3, Slc4a1ap, Penk, Cox7b, Chpt1, Enc1, Pcca, Ehd1, Eif3h, Gstp1, Kdelr1, Obscn, Ppp1ca, Pbld1,
Coq7, Ints13, Lgals3, Pnpla2, Rxrg, Ivns1abp, Txn1, Ppp2ca, Sptbn1, Wbp1l, Ctsd, Rps17, Lamb2, Kank1, Calm3, Mrpl4, Ckm, Ndufs2, Edf1, Pnrc1, Fh, Myh11, Cox5a, Ndrg4, Fcgrt,
Slc4a3, Ubr5, Lamtor4, Akt1, LOC120101643, Polr2f, Sert1, Tcp11l2, Ccng1, Mif, Rnase4, Ucp2, Mmrn2, Scn7a, Rpl39, Afg3l2, Nnt, Gpcpd1, C1qc, Clic5, Txnip, Grpel1, Ppp1r12c, Wdr45, Fkbp1a,
Cdkn1a, Sts, Gclm, Coq10a, Gpc1, Khdc4, Pfdn2, Clu, Ifngr1, Golga7, Ndufb8, Rps6, Hadhb, Ldhb, Mpst, Ier2, Depp1, Cfl1, Dynll1, Acox1, Egr1, Rack1, Alpk3, Csrp3, Ypel3,
Scn1b, Tgoln2, Sod1, Nudt7, Trim63, Eif4ebp1, Itm2c, Tppp3, Aoc3, Col4a5, Jade1, Atf3, Tgm2, Prkar1a, Clk4, Atp6v1f, Gpihbp1, Mrpl18, Kars1, Fhl2, Mxd4, Btf3, Sgcb, Plat, Tmem82,
C1qb, Resf1, Srsf5, Retsat, Fbln2, Lamp1, Rpl32, Crem, Htra3, Cox17, Gfpt2, Esam, Btbd2, Hnrnpk, Sorbs1, Bzw2, Sparcl1, Trappc6a, Adprhl1, Fgf9, Slc7a6, Ybx3, Ptp4a3, Tns1, Cyp2e1,
C1h11orf58, Rps10, Idh3g, Nme2, Churc1, Alas1, Rps8, Tsc22d1, Btg2, Golm1, Kcnk3, Slc16a1, Rpl35a, Slco2b1, Mdh2, Jun, Zfp36, Ndufv2, Atp6v0e2, Dgcr6, Zfp638, Psmd2, Rtl8a, Cd36, Rpl29,
Slain2, Ldha, Phlda1, Sik1, Stmp1, Ndrg1, Jam2, Tarbp2, Fth1, Rpl6, Mat2b, Acat1

Down-regulated or lower (287):
Acadl Acadvl Acsl1 Acta1 Actn2 Adora3 Akap17a Akr1a1 Akr1b1 Alas2 Aldh6a1 Alkbh3 Ap1s2 Apln Apoo Arf4 Arid2 Arl6ip5 Arl8b Atp1b1 Atp5f1c Atp5f1d Atp5mc1 Atp5mc3 Atp5pb
Atp5po Atp6v0b Baat Banf1 Bckdk Btbd1 C18h18orf32 C1qbp Cacna2d1 Capn15 Casq2 Cavin3 Ccl2 Ccnd2 Cd1d1 Cd74 Cdc42 Cdc5l Chordc1 Chst10 Ciao2b Cisd1 Coa5 Col6a3 Commd8
Cops4 Cpd Cpne3 Cpt1b Cryab Csde1 Cse1l Cstb Ctnnal1 Cul3 Cxxc5 Ddx50 Ddx6 Dnpep Doc2g Dpp7 Dusp2 Dusp3 Dusp7 Dynlt3 Eef1b2 Ehd4 Eif2s1 Eln Emc10
Emc2 Esd Faap24 Fblim1 Fhl1 Fundc1 G0s2 Gask1b Gbe1 Gfm1 Ghdc Glod5 Gspt1 Gsta2 Hadh Hbs1l Hk1 Hmga2 Hmgn1 Hprt1 Hrc Hrg Hspa5 Hspa8 Hspb6
Hspe1 Ibsp Id3 Igfbp5 Immt Inhbe Ints14 Isg20l1 Jup Kat2b Kcna2 Kgd4 Klf15 Klhl41 Kmt5a Lage3 Lamb1 Laptm4b Ldb3 Lman1 Lmod2 LOC100125365 LOC100910973 LOC690109 Ltbp4
Mag Marcks Mcee Med1 Mfn2 Mgat3 Mgp Micos10 Mlip Mpc1 Mrfap1 Mrpl11 Mrpl16 Mrpl17 Mrpl28 Mrpl30 Mrpl41 Mrpl43 Mrpl45 Mrpl53 Mrps12 Mrps14 Mrps16 Mrps23 Mrps35
Mrps5 Mrps7 Mrps9 Mtch2 Mtmr2 Mtx2 Myadm Myl3 Nap1l4 Napa Ndufa5 Ndufb10 Ndufb11 Ndufb5 Ngdn Nipsnap1 Nlgn2 Nop53 Nptxr Nrep Nufip1 Ola1 Pabir1 Pacc1 Pacsin2
Palm2akap2 Pcbp1 Pcmtd2 Pcolce Pcsk6 Pcsk7 Pdia3 Pecr Perp Pfdn1 Pgam1 Pgap6 Pgk1 Pgm5 Phb2 Phldb1 Pitpnb Pkig Pklr Plpp3 Plpp7 Pmp22 Pole4 Popdc2 Ppp1r18
Prc1 Prph Psma4 Psma5 Psmc2 Psme2 Ptgis Ptgr2 Ptpn11 Pts Puf60 Pxmp2 Rab5if Rbbp7 Rbpms2 Rere Rhot1 Rnf10 Rnf114 Rnf185 Rpl10 Rps11 Rps19 Rpsa Rrad
Rrp7a Rtn2 S100a16 Samm50 Scn4a Sdhb Selenof Selenop Serf2 Sf3b2 Sh3bgr Sln Smap2 Smim7 Sms Snrnp27 Snrpb Snw1 Snx5 Sod2 Son Sparc Spink8 Stat3 Stmn1
Sub1 Dst Sypl1 Tacr1 Tardbp Tceal8 Tcf4 Tfrc Tmcc2 Tmem126a Tmem134 Tmem147 Tmem38a Tmem80 Tmod3 Tnfrsf12a Tnfsf12 Tomm22 Tor1aip1 Tpm4 Trappc13 Tsc22d4 Tsen34 Tspan12 Tspan3
Ttc1 Tubb4b Uba2 Ube2z Ubl3 Ubxn6 Usp28 Vdac2 Vps51 Ywhah Zeb1 Zfp330

Set: Benzethonium Chloride-138 mg/kg in Water-Rat-Heart-5d
